Organism: Homo sapiens
Source: Enrichr library LINCS L1000 Chem Pert
Set type: genes differentially expressed after treatment with a drug or compound
Resource: https://clue.io/

Up-regulated or higher (84):
- UGDH (UDP-glucose 6-dehydrogenase)
- MAOA (monoamine oxidase A)
- FAM13B (family with sequence similarity 13 member B)
- SLC6A14 (solute carrier family 6 member 14)
- ISG15 (ISG15 ubiquitin like modifier)
- HSP90B1 (heat shock protein 90 beta family member 1)
- GADD45B (growth arrest and DNA damage inducible beta)
- COL15A1 (collagen type XV alpha 1 chain)
- SPR (sepiapterin reductase)
- HYOU1 (hypoxia up-regulated 1)
- GUCY1A1 (guanylate cyclase 1 soluble subunit alpha 1)
- SLC11A2 (solute carrier family 11 member 2)
- ASPN (asporin)
- EGFL6 (EGF like domain multiple 6)
- HMGCS1 (3-hydroxy-3-methylglutaryl-CoA synthase 1)
- EIF2S3 (eukaryotic translation initiation factor 2 subunit gamma)
- RGS2 (regulator of G protein signaling 2)
- GLUL (glutamate-ammonia ligase)
- PIK3R3 (phosphoinositide-3-kinase regulatory subunit 3)
- POSTN (periostin)
- IFI6 (interferon alpha inducible protein 6)
- DDX17 (DEAD-box helicase 17)
- OFD1 (OFD1 centriole and centriolar satellite protein)
- CHPT1 (choline phosphotransferase 1)
- XBP1 (X-box binding protein 1)
- GEM (GTP binding protein overexpressed in skeletal muscle)
- ST13 (ST13 Hsp70 interacting protein)
- PDIA3 (protein disulfide isomerase family A member 3)
- ATP6V1G1 (ATPase H+ transporting V1 subunit G1)
- H2BC5 (H2B clustered histone 5)
- MYL9 (myosin light chain 9)
- CST4 (cystatin S)
- PRKCZ (protein kinase C zeta)
- CD163 (CD163 molecule)
- TIMP3 (TIMP metallopeptidase inhibitor 3)
- MAGED2 (MAGE family member D2)
- SQLE (squalene epoxidase)
- PIP (prolactin induced protein)
- NAV2 (neuron navigator 2)
- GPM6B (glycoprotein M6B)
- SC5D (sterol-C5-desaturase)
- KLHL24 (kelch like family member 24)
- DNAJB1 (DnaJ heat shock protein family (Hsp40) member B1)
- SARAF (store-operated calcium entry associated regulatory factor)
- BEX1 (brain expressed X-linked 1)
- CRELD2 (CRELD disulfide isomerase 2)
- TMEM45A (transmembrane protein 45A)
- S100P (S100 calcium binding protein P)
- PROM1 (prominin 1)
- AFF1 (ALF transcription elongation factor 1)
- GPC3 (glypican 3)
- SLC39A6 (solute carrier family 39 member 6)
- HSPH1 (heat shock protein family H (Hsp110) member 1)
- MSMB (microseminoprotein beta)
- TXNDC15 (thioredoxin domain containing 15)
- GPX3 (glutathione peroxidase 3)
- HMOX1 (heme oxygenase 1)
- SAT1 (spermidine/spermine N1-acetyltransferase 1)
- KRT14 (keratin 14)
- ARL6IP1 (ARL6 interacting reticulophagy regulator 1)
- ARL1 (ARF like GTPase 1)
- IRX5 (iroquois homeobox 5)
- MGP (matrix Gla protein)
- SERPINA3 (serpin family A member 3)
- ELF1 (E74 like ETS transcription factor 1)
- HEY1 (hes related family bHLH transcription factor with YRPW motif 1)
- LAMP2 (lysosome associated membrane protein 2)
- THBS4 (thrombospondin 4)
- XIST (X inactive specific transcript)
- SLC39A14 (solute carrier family 39 member 14)
- HSPD1 (heat shock protein family D (Hsp60) member 1)
- RGS5 (regulator of G protein signaling 5)
- P4HA2 (prolyl 4-hydroxylase subunit alpha 2)
- ARMCX6 (armadillo repeat containing X-linked 6)
- HSPA6 (heat shock protein family A (Hsp70) member 6)
- SPP1 (secreted phosphoprotein 1)
- KRT19 (keratin 19)
- CRYAB (crystallin alpha B)
- CCNG2 (cyclin G2)
- H2AC6 (H2A clustered histone 6)
- SGK1 (serum/glucocorticoid regulated kinase 1)
- VDAC1 (voltage dependent anion channel 1)
- DNAJC15 (DnaJ heat shock protein family (Hsp40) member C15)
- IGKV1-5 (immunoglobulin kappa variable 1-5)

Down-regulated or lower (110):
ALDH1A3, AMIGO2, ARL4C, ASRGL1, BHLHE40, BTG3, C3, CARD10, CARHSP1, CCL2, CCNE2, CCNF, CDC20, CDC25A, CDCA4, CDK2, CDKN1A, CENPU, DDX3Y, DHFR, DNAJC9, DNMT1, DPYD, DPYSL2, DTL,
DUSP4, DUSP6, EIF1AY, ELK3, EMX2, EPHA2, EPHB2, ETS2, EZH2, FAR2, FEN1, FOSL1, FXYD5, GATA2, GINS2, HLA-DQB1, ID2, ID3, IER3, IFI16, IGFBP2, IGFBP3, IGFBP5, IL1R1, INAVA,
ITGA6, JUN, KCTD12, KDM5D, KLF4, LIG1, LMNB1, MCM10, MCM2, MCM3, MCM4, MCM5, MCM6, MCM7, MCUB, MELK, MMD, MYBL2, MYC, NASP, NID1, NT5E, OSBPL10, PAQR4, PCK1,
PCNA, PCSK1, PHLDA2, PLAT, PLAU, PNMA2, POLE2, PRIM1, PRKCA, PRKD3, PSPH, PXMP2, RAP1GAP, RFC2, RFTN1, RPS4Y1, RRM1, RRM2, SATB2, SERPINE2, SMAD1, SPON1, STEAP3, TCFL5, TFDP1,
TGFBI, TRIB2, TUBA4A, TYMS, UBR7, USP1, VRK1, WEE1, WNT5A, WT1

Set: LJP006 HCC515 24H-geldanamycin-3.33
